# LJP006 SKBR3 24H-mitoxantrone-3.33

Organism: Homo sapiens
Source: Enrichr library LINCS L1000 Chem Pert
Set type: genes differentially expressed after treatment with a drug or compound
Resource: https://clue.io/

Up-regulated or higher (121):
- FHL1 (four and a half LIM domains 1)
- DLX2 (distal-less homeobox 2)
- CAV2 (caveolin 2)
- RETREG1 (reticulophagy regulator 1)
- CHI3L1 (chitinase 3 like 1)
- VWA5A (von Willebrand factor A domain containing 5A)
- CHAC1 (ChaC glutathione specific gamma-glutamylcyclotransferase 1)
- AIF1 (allograft inflammatory factor 1)
- ERBB4 (erb-b2 receptor tyrosine kinase 4)
- MT1G (metallothionein 1G)
- HACD1 (3-hydroxyacyl-CoA dehydratase 1)
- VNN1 (vanin 1)
- YPEL5 (yippee like 5)
- ALDH5A1 (aldehyde dehydrogenase 5 family member A1)
- GPM6B (glycoprotein M6B)
- F2RL1 (F2R like trypsin receptor 1)
- TRBC1 (T cell receptor beta constant 1)
- CAV1 (caveolin 1)
- JAM3 (junctional adhesion molecule 3)
- CCN2 (cellular communication network factor 2)
- IL2RG (interleukin 2 receptor subunit gamma)
- ITGA4 (integrin subunit alpha 4)
- CDK14 (cyclin dependent kinase 14)
- CELF2 (CUGBP Elav-like family member 2)
- FBN1 (fibrillin 1)
- CST7 (cystatin F)
- FEZ1 (fasciculation and elongation protein zeta 1)
- SEPTIN6 (septin 6)
- GSDME (gasdermin E)
- STC1 (stanniocalcin 1)
- ADD3 (adducin 3)
- RASGRP1 (RAS guanyl releasing protein 1)
- SH3BGRL (SH3 domain binding glutamate rich protein like)
- RHOBTB3 (Rho related BTB domain containing 3)
- DSE (dermatan sulfate epimerase)
- ADA (adenosine deaminase)
- CTNNAL1 (catenin alpha like 1)
- WWTR1 (WW domain containing transcription regulator 1)
- ZNF91 (zinc finger protein 91)
- SERPINF1 (serpin family F member 1)
- THBS1 (thrombospondin 1)
- APPBP2 (amyloid beta precursor protein binding protein 2)
- MINDY1 (MINDY lysine 48 deubiquitinase 1)
- TIMP3 (TIMP metallopeptidase inhibitor 3)
- TMPRSS3 (transmembrane serine protease 3)
- FST (follistatin)
- TLE2 (TLE family member 2, transcriptional corepressor)
- PTPN4 (protein tyrosine phosphatase non-receptor type 4)
- RBP1 (retinol binding protein 1)
- MXI1 (MAX interactor 1, dimerization protein)
- PLAT (plasminogen activator, tissue type)
- SOX4 (SRY-box transcription factor 4)
- KCTD12 (potassium channel tetramerization domain containing 12)
- ITM2C (integral membrane protein 2C)
- SCD (stearoyl-CoA desaturase)
- NR4A2 (nuclear receptor subfamily 4 group A member 2)
- FAM8A1 (family with sequence similarity 8 member A1)
- GADD45B (growth arrest and DNA damage inducible beta)
- CD3D (CD3 delta subunit of T-cell receptor complex)
- GNAI1 (G protein subunit alpha i1)
- AKAP12 (A-kinase anchoring protein 12)
- CAPG (capping actin protein, gelsolin like)
- PITPNC1 (phosphatidylinositol transfer protein cytoplasmic 1)
- LAMP3 (lysosome associated membrane protein 3)
- CTSV (cathepsin V)
- FLRT2 (fibronectin leucine rich transmembrane protein 2)
- CHL1 (cell adhesion molecule L1 like)
- NQO2 (N-ribosyldihydronicotinamide:quinone dehydrogenase 2)
- MT1HL1 (metallothionein 1H like 1)
- PRPF4 (pre-mRNA splicing tri-snRNP complex factor PRPF4)
- GATM (glycine amidinotransferase)
- PIK3IP1 (phosphoinositide-3-kinase interacting protein 1)
- CADM1 (cell adhesion molecule 1)
- MT1H (metallothionein 1H)
- MXRA7 (matrix remodeling associated 7)
- ASAP2 (ArfGAP with SH3 domain, ankyrin repeat and PH domain 2)
- DMD (dystrophin)
- JADE2 (jade family PHD finger 2)
- BHLHE40 (basic helix-loop-helix family member e40)
- INPP4B (inositol polyphosphate-4-phosphatase type II B)
- LAMC2 (laminin subunit gamma 2)
- EMP3 (epithelial membrane protein 3 (MAM blood group))
- SRPRA (SRP receptor subunit alpha)
- CES1 (carboxylesterase 1)
- PVALB (parvalbumin)
- CYP1A1 (cytochrome P450 family 1 subfamily A member 1)
- COL4A5 (collagen type IV alpha 5 chain)
- SF3B1 (splicing factor 3b subunit 1)
- TKTL1 (transketolase like 1)
- TXNIP (thioredoxin interacting protein)
- FN1 (fibronectin 1)
- RBP4 (retinol binding protein 4)
- MEF2C (myocyte enhancer factor 2C)
- ACOT13 (acyl-CoA thioesterase 13)
- IRS1 (insulin receptor substrate 1)
- TENT5A (terminal nucleotidyltransferase 5A)
- ROBO1 (roundabout guidance receptor 1)
- ITM2A (integral membrane protein 2A)
- MT1E (metallothionein 1E)
- ADA2 (adenosine deaminase 2)
- PDLIM1 (PDZ and LIM domain 1)
- IGFBP2 (insulin like growth factor binding protein 2)
- EPHA3 (EPH receptor A3)
- ATF3 (activating transcription factor 3)
- TSPAN1 (tetraspanin 1)
- CLEC2B (C-type lectin domain family 2 member B)
- ABCA1 (ATP binding cassette subfamily A member 1)
- SMARCA1 (SNF2 related chromatin remodeling ATPase 1)
- IFITM1 (interferon induced transmembrane protein 1)
- CCND2 (cyclin D2)
- KLF9 (KLF transcription factor 9)
- MT1F (metallothionein 1F)
- MYO1B (myosin IB)
- HCLS1 (hematopoietic cell-specific Lyn substrate 1)
- RCBTB2 (RCC1 and BTB domain containing protein 2)
- LAGE3 (L antigen family member 3)
- BID (BH3 interacting domain death agonist)
- IFITM3 (interferon induced transmembrane protein 3)
- STK26 (serine/threonine kinase 26)
- DSP (desmoplakin)
- IFITM2 (interferon induced transmembrane protein 2)

Down-regulated or lower (120):
ADO AHNAK AKR1B10 ALCAM AMD1 AQP3 ARF6 ARPP19 ATP1B1 B4GALT5 CA2 CALM1 CANT1 CASC3 CCDC47 CCNA2 CCT3 CD24 CDC20 CDC25B CDK1 CEACAM5 CEACAM6 CEP15 CKS1B
CLMN CLU CRISP3 CSE1L CSTF1 CXCL12 CXCL14 CYP1B1 DAG1 DCK DHCR24 DNAJA3 DNAJB1 EIF4A1 ELOVL1 EXT1 EZH2 FBL FGB FGFR2 FGG GDI2 GLOD4 HSP90AA1 HSPA1A
HSPA8 HSPH1 ICMT ILF2 IMPDH2 INHBB JCHAIN JPT2 KDELR2 KRT7 KRT81 LBR LIMCH1 MALT1 MED24 MELK MMP11 MMP7 MRPL12 MSL1 MTHFD2 NET1 NFKBIA NME3 NPY
NPY1R OPN3 P4HB PCNA PNP POLR2I PPIF PPP3CB PRSS2 PSMD3 PYCR1 RPL22 RRBP1 RRM2 SCAND1 SDC1 SEC24C SEPTIN9 SLC25A37 SLC7A1 SLPI SMC4 SPINK1 SPINT2 STAU1
STUB1 STXBP1 SYNGR2 TACSTD2 TBL1XR1 TM9SF3 TOP2A TOX3 TXLNA TYMS UBE2I UBE3C VAPB VTCN1 WIPF2 XBP1 ZMIZ1 ZNF146 ZNF217 ZWINT
